BRD-A58924247_2-[(chloroacetyl)(4-methoxyphenyl)amino]-N-cyclohexyl-2-pyridin-3-ylacetamide_VCAP_6.0_h_10.0_um
Homo sapiens, Harmonizome dataset LINCS L1000 CMAP Signatures of Differentially Expressed Genes for Small Molecules

Set type: small molecule perturbation
Association: gene-small molecule associations by differential expression of gene following small molecule perturbation
Measurement: gene expression by L1000 assay

Increased expression (142):
ZFP36 NOP53 FTH1 INSIG1 SLC7A7 HSPD1 LDLR NPC1 HMOX1 HSPA8 LAPTM4B TSPYL2 ATF3 UPF3B SEC14L1 KLHL24 TUBB2B NFATC1 JUND SST IGKC P4HA1 UGDH IGKV4-1 KLHL21
WSB1 CEMIP2 CXCL8 CALCA ASNS STC1 SQSTM1 PCK2 HNRNPD COL11A1 FOSB 1060P11.3 BTG3 KDM3A TNFAIP3 JUN OGT FXR1 HERPUD1 IFRD1 SAT1 CD55 DDIT3 KDM5A NEAT1
ABHD4 COL5A1 MGAM MAGEA6 VCAM1 NXF1 MTHFD2 GLA PKD1P1 HSPE1 CLEC5A CTAG2 PTPRO SETD5 IGKV1-5 MT1F BRD2 SLC38A1 SERPINH1 RIOK3 PLOD2 ISG20 DUSP1 HMGCS1 SLC25A36
HILPDA SLC7A11 JMJD6 H2BC8 RPL10 CTH VEGFA RGS1 GUSBP11 BTG2 IGL ALDOC ARC RBM6 NRCAM SRSF7 SPAG9 MMP9 SIK3 ATF4 PAFAH1B1 TRA2A COA1 SCD PIR
MAFG LOC399491 GCLM RUNX3 NR4A1 TRA2B UBXN7 UCHL1 IER5 BAG3 NRG1 ADM OSER1 MXI1 CSRP2 BNIP3 PELI1 HSPA1A BTG1 PCBP2 ME1 STC2 HSPA2 HSPH1 HLA-DQA1
PFKFB3 HSPA6 DDIT4 YEATS2 PPP1R15A ALDOA DNAJB1 CCNL1 DEPP1 ZNF331 ENO1 MAFF TXNRD1 HSP90AB1 MAST4 MINK1 SLC2A3

Decreased expression (118):
ASAH1 HSD11B1 EIF4E LYPLA1 DHX29 IMP3 OPN3 TNNC1 CSTA TRIB1 ADRB2 OXTR KLK2 ARHGAP29 TFPI LRRC17 DHCR24 NRIP1 TARP RAB2A B3GNT1 PLN NPY1R EFEMP1 HSD17B2
TRAPPC4 PLA2G2A PTGIS POP4 CA2 DAG1 FANCF PIK3C2B AGTR1 NIPSNAP2 JAG1 SELENBP1 FOLH1 CAMK2N1 CDC20 SPDEF IDH1 NEB SLC39A8 CRYBG1 IGFBP2 MRPL17 RBP1 DMAC2L HOXA10
PLAAT4 SLC25A46 LRRC41 GRHL2 FHL1 MYL1 GLRX IRS1 PRKCD IGFBP3 GHR CA12 ACP3 C1orf116 DKK3 SLC39A6 ZCCHC24 ACTA1 NPY ADH5 GPD1L ABHD10 ICMT EPB41L4B CD47
MYC MB DES MRPL15 GATA2 F3 CAPZA2 RRS1 PPP3CA SDC2 NKX3-1 GPER1 KLHL41 ATMIN IGF1 KLK3 PSD3 ENPP4 CCNA2 TBC1D9 CPNE3 STEAP1 CXCL12 ALCAM SLC2A10
RHOBTB3 MGST2 PEX11A MYBPC1 TNFSF10 PPA2 BHLHE41 S100A8 PHYH HES1 TPM1 NOTCH2 DKK1 ADCY1 TUBG1 SLN PRKAR2B MGAT2
